Organism: Homo sapiens
Source: CytoSig, expression response to cytokine treatment

Most responsive genes, best first:
- Up: NFKBIA, TNFAIP3, MAFF, NFKB2, IER3, IRF1, NAMPT, EDN1, HBEGF, TNFAIP2, REL, RCAN1, B2M, SAT1, DDX58, SDC4, TNIP1, CD47, SLC11A2, NFKB1, MT2A, TNFRSF10B, STAT5A, TAPBP, DUSP5, ALAS1, PPP1R15A, IFNGR1, G0S2, TNFAIP8, TICAM1, ISG20L2, EGR1, NRIP1, EFHD2, SERPINB1, PNRC1, PTGS2, FGD6, IFNGR2, TIPARP, BACH1, ATP1B1, NOCT, BTG2, C1S, SERPINE2, EGR2, TNFAIP1, PLPP3, FGFR2, NR4A2, OGFRL1, PLAT, HERPUD1, TNC, SERTAD2, PTGER4, MCL1, BID, SAV1, LPXN, MAN2B1, XBP1, USB1, SNAPC1, GADD45A, MTHFD2, ANKLE2, BIRC2, TMEM184B, PARP12, KLF6, SQSTM1, AKR1B1, RC3H1, NFKBIB, KBTBD2, CDKN2B, FOSL1, CEBPD, PTPN12, ZFP36, EHD1, BTG3, SUSD6, CIR1, HLA-F, EMP3, HDAC9, TMEM165, ZC3HAV1, BTN2A2, MT1X, PAX8, SLCO3A1, DSE, DNAJB9, KLF10, RGS16, RAB9A, RAP1B, COL6A2, THEMIS2, MSN, MUC1, RNF19B, NEDD4L, GRB10, QKI, C1orf54, QPCT, NAGK, PDLIM5, VEGFA, TMEM50A, NT5E, IFIT5, B4GALT1, COQ10B, PIK3R3, PNRC2, MAP3K5, ADTRP, MTSS1, PRDM1, ADAM17, SPATA5L1, CDKN1A, ZFAND5, LGALS3BP, ELK3, CHMP1B, CLIC4, CD44, IFI6, ECE1, LRCH1, ANKRD12, BNIP1, TRIP10, GBP2, TGFB3, HMGCS1, XIAP, SORD, ERAP2, PIGA, LGALSL, CTNNB1, NAV2, TGIF1, SERPINB8, RFTN1, KDM7A, TP53BP2, KLHL24, SEMA6A, CEBPG, NABP1, AKAP12, ERO1A, TRAF4, E2F3, APEX2, HIVEP2, GADD45B, MYD88, PRMT1, SLC38A2, IFITM3, TCF7L2, CREB3, SLTM, CABYR, BTN3A1, MOSPD1, LIMA1, TCF20, JUN, SHMT2, SLC2A1, CSNK1A1, MDM4, PANX1, PXDC1, GPRC5A, STXBP3, GPX1, C3orf52, STX7, MFHAS1, TNIP2, ZMIZ1, ITGB1BP2, SH2B3, TPST1, FOXO4, CDC14A, PELI1, NMI, MVP, NRIP3, KDM6A, MAP1LC3B, LAMA3, ARNTL2, ANKRD11, NPRL3, SCML1, PHLDA1, PPFIA4, IFNAR2, ZNF280B, WDR6, HDGF, MSMO1, TRIM26, NRP1, PIEZO1, CITED2, KCNB1, CDK7, RIPK2, TRAF3IP2, TSC22D1, STAT1, SOAT1, MBTD1, NDRG1, YRDC, PPP2R3C, ABI1, OGT, CHIC2, JUNB, PPIF, FEM1B, ITGA2, GSTO1, PYROXD1, FAR2
- Down: NAP1L3, SMAP1, ARL4C, CYFIP2, IFT74, VASH2, CELSR2, MAP9, LRP8, MATN3, ALDH3A2, EHD3, KANK2, CLN8, HPS5, OPN3, PAK3, ARL4A, EPS15, STK39, ARMC7, FAM222B, FBXO9, PCSK5, PCOLCE, FIG4, FNBP1L, BRCC3, CCDC88A, TACC1, SPATA7, HLF, TXNIP, PPL, GAL3ST4, RBM4B, GSPT2, PDSS2, UBL4A, ZNF354A, GDE1, LPCAT4, OSBPL8, ADPRH, TNK2, ZC4H2, ATP6V0D1, CRIP2, RTN4, SOX12, LIMK1, GGCT, OSBPL11, FOXRED2, PDGFA, TOPBP1, ZNF623, ZNF395, ARMC1, KANSL1L, KIAA0319L, PDLIM2, SENP7, AQP1, FBXO41, ZKSCAN3, ZW10, C11orf49, CAMSAP1, LBH, PRPH2, RALGPS2, ATP8A1, HEBP2, NT5DC3, ALDH3B1, EXD2, PDE5A, ABCD3, PKP2, NUDT11, RRAGB, HGH1, SAC3D1, TMEM135, PKD2, NDST1, PSRC1, ASB13, BAIAP2, SOBP, MRC2, SNX24, IKZF4, TMEM260, ZNF185, ATXN10, MRAS, NFIC, EXPH5, GCNT1, DDIT4, NNT, ANKMY2, ALDH7A1, PURA, PLXNA2, GFM1, PITPNC1, THBS4, PHKG1, RASSF7, ENO2, GALNT2, ADGRA2, ATG16L1, PSIP1, CTDSPL, PHF2, UBTF, CDCA3, ZNF75D, BICC1, ZNF813, ARMCX6, LRRC20, DLEU1, ARSD, ZNF184, CENPA, THAP11, SMAGP, ZNF211, IL17RA, PXMP4, ABI2, HABP4, CYB5R3, ITGA3, CHKA, HMMR, KCNQ4, RARB, ZNF76, RGS12, PLA2G4C, HNRNPAB, WNK1, ZFP37, MAP1B, SP4, SLC2A8, PXMP2, GOLGA2, MBD5, PBX3, ZNF589, AFG3L2, SLC6A8, MIIP, STK26, DCAF16, DNAJB4, ACTN4, ADAM23, PREP, MAP2K7, LRP5, FCER1G, SMG9, ACVR1B, ANGPTL2, PRKX, MAZ, XPC, RAE1, FKBPL, MSANTD2, TSR2, HSDL2, FAM169A, SASH1, ZBTB44, HERC2, ZNF79, FBXL18, BARD1, TRIM2, ITPKB, TLN2, ETAA1, PPP1R26, TAF1A, TMEM80, VDAC1, NOTCH3, BBS10, BEX1, FYN, BRF2, CERS6, ITGB5, EIF4EBP2, ZNF91, KIF1C, WDR60, PYGB, ZNF227, FYCO1, DEK, IKZF2, CASP6, RHOT1, MKI67, DBNDD1, PTPN13, LEF1, IGFBP4, CACNB3, ETV1, CHORDC1, NDUFC1, RAB14, MELK, HNRNPA0, SRSF8, PREPL, SIK2, PARP16, EHHADH, PHIP, DHCR24, ZWINT, AGTPBP1, ATP6V0E2, C9orf78, PLXDC2, SPTBN1, ZHX3, IRAK4, COG4, SMARCE1, TEAD1, LETMD1, RYBP, ZNF473, KCTD2, GORASP1, KRT18, UBE2E1, RECQL5, ZMYM3, BDH2, FBXO5, USF2, ZNF45, TNKS, NCOA1

Cytokine: IL1A